CPD002 PC3 6H-meclocycline sulfosalicylate-10.0
Homo sapiens, Enrichr library LINCS L1000 Chem Pert

Set type: genes differentially expressed after treatment with a drug or compound
Resource: https://clue.io/

Up-regulated or higher (26):
- AFF1 (ALF transcription elongation factor 1)
- ATP2A3 (ATPase sarcoplasmic/endoplasmic reticulum Ca2+ transporting 3)
- BAD (BCL2 associated agonist of cell death)
- CBLL1 (Cbl proto-oncogene like 1)
- CEP104 (centrosomal protein 104)
- CHIC2 (cysteine rich hydrophobic domain 2)
- COIL (coilin)
- COL19A1 (collagen type XIX alpha 1 chain)
- CTSE (cathepsin E)
- CXCL2 (C-X-C motif chemokine ligand 2)
- DCAF6 (DDB1 and CUL4 associated factor 6)
- EGF (epidermal growth factor)
- ENTREP3 (endosomal transmembrane epsin interactor 3)
- GRIK1 (glutamate ionotropic receptor kainate type subunit 1)
- IPPK (inositol-pentakisphosphate 2-kinase)
- LAMP2 (lysosome associated membrane protein 2)
- MSX1 (msh homeobox 1)
- PAK4 (p21 (RAC1) activated kinase 4)
- POU5F1P4 (POU class 5 homeobox 1 pseudogene 4)
- SERPINE1 (serpin family E member 1)
- SLC27A3 (solute carrier family 27 member 3)
- STUB1 (STIP1 homology and U-box containing protein 1)
- TFAP2A (transcription factor AP-2 alpha)
- ZNF407 (zinc finger protein 407)
- ZWILCH (zwilch kinetochore protein)
- ZWINT (ZW10 interacting kinetochore protein)

Down-regulated or lower (41):
- ADAT1 (adenosine deaminase tRNA specific 1)
- ADRA1A (adrenoceptor alpha 1A)
- ARHGAP25 (Rho GTPase activating protein 25)
- ATG9A (autophagy related 9A)
- ATP2B1 (ATPase plasma membrane Ca2+ transporting 1)
- ATXN7L1 (ataxin 7 like 1)
- BECN1 (beclin 1)
- BZW1 (basic leucine zipper and W2 domains 1)
- CPNE6 (copine 6)
- CREB3L1 (cAMP responsive element binding protein 3 like 1)
- CYP3A43 (cytochrome P450 family 3 subfamily A member 43)
- DHRS7 (dehydrogenase/reductase 7)
- EAPP (E2F associated phosphoprotein)
- ELK1 (ETS transcription factor ELK1)
- FAM215A (family with sequence similarity 215 member A)
- GP2 (glycoprotein 2)
- HAVCR1 (hepatitis A virus cellular receptor 1)
- HK1 (hexokinase 1)
- HLTF (helicase like transcription factor)
- IFNA2 (interferon alpha 2)
- IL16 (interleukin 16)
- IPO9 (importin 9)
- ITSN1 (intersectin 1)
- JADE2 (jade family PHD finger 2)
- PAXBP1 (PAX3 and PAX7 binding protein 1)
- PIN1 (peptidylprolyl cis/trans isomerase, NIMA-interacting 1)
- POLR1HASP (POLR1H antisense, pseudogene)
- TLE1 (TLE family member 1, transcriptional corepressor)
- TM9SF2 (transmembrane 9 superfamily member 2)
- WASHC4 (WASH complex subunit 4)
- ZNF783 (zinc finger protein 783)
- ZNF839 (zinc finger protein 839)
- ZNF84 (zinc finger protein 84)
- ZNF93 (zinc finger protein 93)
- ZNHIT1 (zinc finger HIT-type containing 1)
- ZNHIT2 (zinc finger HIT-type containing 2)
- ZP2 (zona pellucida glycoprotein 2)
- ZPBP (zona pellucida binding protein)
- ZRSR2 (zinc finger CCCH-type, RNA binding motif and serine/arginine rich 2)
- ZSCAN12 (zinc finger and SCAN domain containing 12)
- ZYX (zyxin)
